Organism: Mus musculus
Source: Enrichr library RNAseq Automatic GEO Signatures Mouse
Set type: genes differentially expressed between conditions of a GEO RNA-seq study

Up-regulated or higher (250):
1110065P20Rik, 2610318N02Rik, 4930444P10Rik, Abhd12b, Abhd3, Acss1, Actr5, Ada, Adam22, Adamts19, Adamts2, AI464131, AI854703, Akap12, Akr1cl, Por, Armcx6, Arrdc1, Ascc2, Atf7ip2, Atosb, Atp8b4, B130006D01Rik, B3galt6, B3gat2,
Bag6, BC025920, Bcl2l15, Bicra, Ca11, Cabcoco1, Cabyr, Cacnb1, Cadps2, Casp8, Ccdc107, Ccdc22, Ccdc9, Ccl27a, Cdc26, Celsr3, Cenpp, Cep104, Cep164, Cfap157, Cfap61, Col14a1, Creld2, Ctxn1, D830030K20Rik,
Dgat1, Dhrs3, Dhrs7c, Dipk1b, Dmc1, Dnttip1, Dph1, Drd4, Dusp1, Dvl2, E2f8, Efcab11, Efnb2, Elac2, Entpd2, Erdr1x, Esam, Eva1b, F830016B08Rik, Fam131a, Fam193b, Fau, Fbxl16, Fetub, Fmnl1,
Foxp3, Gdf15, Gemin4, Gm10033, GM10718, Gm10778, Gm11382, Gm11960, Gm12751, Gm13002, Gm14416, Gm15280, Gm16485, Gm16487, Gm16523, Gm18186, Gm20472, Gm20683, GM20699, Gm21988, Gm28035, GM28048, Gm28557, Gm29603, GM42641,
Gm4332, Gm44845, Gm7536, Gm7972, Gm9521, Gpr4, Gripap1, Gucy1a1, H2ac25, H2bc24, H3c10, H4c16, H4c8, Hand2, Hcls1, Hdac10, Hhat, Hoxa1, Hoxb2, Il9r, Irf1, Irx1, Irx2, Itgae, Junb,
Kcnd3, Kdr, Klhdc8b, Leap2, Lipo2, Lmod1, Lnx2, Lrrc32, Lrrc47, Lrrc61, Lrrc71, Lsp1, Ltbp3, LTO1, Lypd1, Lypd6, Mab21l3, Map2k6, Map3k10, Mau2, Mecom, Mei4, Mnt, Mpzl1, Mta3,
Naxd, Ncf4, Neurl4, Nfe2, Nostrin, Nr2c1, Ntf5, Ogn, Osbpl5, Pam16l, Pcdhb14, Pcdhb21, Pcdhgb2, Pcyox1l, Pemt, Phyhd1, Pierce1, Pigh, Pithd1, Pla1a, Pla2g4e, Plekhg4, Plscr3, Plxnb1, Pnpla1,
Polr2d, Prl8a1, Psg19, Pstpip1, Ptpro, Rabepk, Ramp2, Rassf1, Rassf7, Rbp1, Rgl2, Rhbdf2, Rnf113a1, Rnf17, Rnf32, RP23-354L15.1, Rpl31-ps8, Rpl37rt, Rrs1, Rufy4, Ryr1, Scarb2, Scg2, Sco2, Sele,
Sema3f, Sgsm1, Slc22a17, Slc2a4, Slc35e3, Slc44a5, Slc8a3, Slco5a1, Smoc2, Snai2, Spon2, Stard6, Stx8, Telo2, Tfe3, Tm2d3, Tmed2b, Tmem260, Tmem265, Tmprss11a, Tmsb15l, Tnfaip8l2, Tnfsf11, Tnfsf13b, Tnfsf9,
Tnxb, Top3a, Trmt10b, Trmt9b, Tspan8, Ttc41, Ttc5, Ube2ql1, Ube3d, Ush2a, Usp43, Wdr83, Wdr89, Zc3h10, Zer1, Zfp1009, Zfp112, Zfp219, Zfp513, Zfp566, Zfp607a, Zfp711, Zfp959, Zfp982, Zfp998

Down-regulated or lower (250):
1810062G17Rik, 2510009E07Rik, 2700049A03Rik, 4933407L21Rik, A630010A05Rik, Acat3, Acer2, Adgrd1, Afap1l2, Aire, AK010878, Aktip, Aldh1a1, Alkbh8, Ankrd6, Apoc4, Aqp1, Arhgap26, Arhgap6, Atp8a2, BC005561, BC023829, BC053393, Blzf1, Bms1,
Btbd10, C2cd5, C5ar1, Ca13, Cadm1, Calhm5, Ccdc34, Ccdc71l, Cd34, Cd44, Cdon, Cdyl2, Cebpz, Cfap251, Chrna2, Clec12a, Clec4a2, Cmya5, Cobl, Col25a1, Cpa2, Cpa6, Crb1, Crybg2, Cyp20a1,
D930048N14Rik, Dab2, Dhodh, Dmxl1, Dnaaf10, Dock5, Dpm1, Draxin, Dsc2, Eif2ak1, Eif4a-ps4, Elavl2, Elk4, Epc2, Erap1, Erhrt-ps, Eri2, Fam174a, Fan1, Fbxo47, Fhl4, Fmod, Fsbp, Fsd1l, Fst,
Gas2l3, Glb1l, Gm1043, Gm10490, Gm10608, Gm10705, Gm12978, Gm13207, Gm15613, Gm1818, Gm20482, GM20721, GM21897, GM21958, GM26727, Gm28041, Gm28043, Gm28661, Gm2897, Gm29397, Gm3650, Gm4202, Gm42715, Gm42718, Gm44984,
Gm45140, Gm4724, Gm4922, Gm5464, Gm7694, Gm9531, Gm9795, Gm9869, Gm9958, Gpm6b, Gpr22, Gtf3c3, H2bc21, H2bc23, Hace1, Hdhd2, Hhipl2, Hipk1, Homer2, Iigp1, Il18bp, Ints6l, Itprid2, Jazf1, Kcna4,
Kcna7, Kcnj5, Kctd21, Kif17, Kif9, Klhl12, Lama3, Lemd3, Lipt2, Lmo2, Lrrc8d, Lyrm9, Map3k5, Mcm3ap, Mettl21c, Mpo, Mrip-ps, Mtmr7, Naa15, Ndor1, Neil2, Nek3, Nemp1, Ngly1, Nrg1,
Nucleolin, Nup155, Oasl2, Orc3, Ovca2, Padi3, Pcdh20, Pcgf6, Pcsk5, Pde6a, Pdgfrl, Pdzd2, Peli2, Phf11c, Phlpp2, Pigc, Pigw, Plxna2, Plxna4, Podxl, Poli, Potefam3b, Ppef1, Ppef2, Ppp3cc,
Prodh, Rab38, Rasgrf2, Rbm8a2, Rgsl1, Rigi, RP23-355I5.3, Rsl1, Samd5, Sbspon, Sdhaf1, Skida1, Slamf6, Slamf9, Slc10a7, Slc13a5, Slc15a2, Slc22a13, Slc22a19, Slc22a5, Slc26a3, Slc26a8, Slc27a6, Slc30a6, Slc35f1,
Slc66a3, Smim33, Sost, Sphkap, Srek1ip1, Stk32a, Stx17, Tars3, Tbx15, Tcf7l2, Tent5c, Tfr2, Thbs4, Thsd4, Thumpd3, Tigd4, Timmdc1, Tiprl, Tlr6, Tpp1, Trf, Triap1, Trim17, Trim43a, Trpm6,
Trpv4, Tubd1, Ube2a, Ube2n-ps1, Vma12, Vnn1, Wdr31, Wdr41, Wdr73, Wfikkn2, Zbtb33, Zc3h12b, Zfand4, Zfp1007, Zfp185, Zfp354b, Zfp433, Zfp59, Zfp605, Zfp607b, Zfp758, Zfp759, Zfp811, Zfp846, Zmym5

Set: Substrate Stiffness Lncrna Cardiomyocytes GSE109405 1
Study: GSE109405
